# GSE223241_2_v_0_cdkn2a_human

Organism: Homo sapiens
Source: Harmonizome dataset RummaGEO Gene Perturbation Signatures
Set type: gene perturbation
Association: gene-gene perturbation associations by differential expression of genes across RNA-seq samples from NCBI GEO
Measurement: gene expression by RNA-seq

d0 si ctrl cell line hipsc bap human induced pluripotent stem cells differentiated brown adipocytes progenitors control adipogenic differentiation time day 0 3d sictrl vs d10 si cdkn cell line hipsc bap human induced pluripotent stem cells differentiated brown adipocytes progenitors cdkn2a knockdown adipogenic differentiation time day 10 3d sicdkn2a (RummaGEO, )

Increased expression (955):
A2M, ABCA3, ABCB10, ABCC2, ABCC6, ABCC9, ABHD15, ABHD2, ACAA1, ACAA2, ACACA, ACACB, ACAD10, ACADM, ACADS, ACADSB, ACADVL, ACER2, ACER3, ACKR1, ACLY, ACO2, ACOT1, ACOT2, ACOX1,
ACOX2, ACSL1, ACSS2, ACY1, ACYP2, ADAMTS15, ADAMTS16, ADAMTS18, ADAMTS2, ADAMTS5, ADAMTSL2, ADAT2, ADCK2, ADCY5, ADCYAP1R1, ADGRE5, ADGRF5, ADH1A, ADH1B, ADH7, ADI1, ADIPOQ, ADM2, ADPRH, ADRA1A,
AFG1L, AFG3L2, AFMID, AGL, AHNAK, AIFM1, AIFM2, AIG1, AIMP2, AK9, AKAP1, AKNA, AKR1C1, AKR1C2, AKR1C3, AKR1C8, ALAS1, ALDH1B1, ALDH1L1, ALDH1L2, ALDH2, ALDH3A2, ALDH4A1, ALDH5A1, ALDH6A1,
ALDH9A1, AMIGO1, ANK2, ANKEF1, ANKRD13B, ANXA11, ANXA6, AOC3, APBB1IP, APEX2, APMAP, APOC1, APOE, APOOL, AQP3, AQP7, AQP8, ARHGAP18, ARHGAP30, ARHGEF16, ARHGEF17, ARRB1, ASB13, ASNS, ASPA,
ASPH, ASPNAT, ASS1, ATF4, ATP13A3, ATP1A2, ATP2B4, ATP5F1A, ATP5F1B, ATP5MC1, ATP5MC3, ATP5MF, ATP5PB, ATP5PF, ATP6V0D1, ATP6V0E2, ATPAF1, AZGP1, BAG1, BANK1, BCAT2, BCKDHB, BCL2, BCS1L, BDH1,
BHMT2, BLCAP, BLTP3A, BOLA3, BPHL, BRI3BP, BTNL9, BUB1B-PAK6, C14orf180, C19orf12, C1QA, C1QBP, C1QTNF1, C2CD2, C3orf70, C4A, C4B, C5orf63, CA4, CA5B, CACHD1, CALCRL, CAMK1, CAMK2D, CAMKK2,
CAPN2, CARS1, CARS2, CASP7, CAV2, CAVIN2, CCDC69, CCDC88C, CCDC92, CCND2, CCNI, CCT5, CD36, CD79B, CD96, CDC42EP4, CDHR1, CDHR3, CDO1, CEBPA, CEBPG, CENPN, CENPV, CFH, CGREF1,
CHAC1, CHCHD10, CHCHD3, CHCHD4, CHD7, CHODL, CHORDC1, CHPT1, CHRDL1, CHST4, CIDEA, CIDEC, CIPC, CITED1, CKB, CKMT1A, CKMT1B, CLCN1, CLCN5, CLPB, CLUH, CLYBL, CMBL, CNTFR, COBLL1,
COPS7A, COQ9, COX10, COX11, COX15, COX5A, COX5B, COX6A1, COX7A2, COX8A, CPA1, CPA2, CPNE3, CPPED1, CPT2, CRYBG1, CS, CSAD, CSF1, CSF2RA, CSPG4, CST3, CSTA, CSTB, CTSD,
CXCL10, CYB5A, CYB5B, CYB5R3, CYCS, CYGB, CYP2U1, CYP4F12, CYP51A1, CYRIA, CYSTM1, CYTH3, DAAM2, DAAM2-AS1, DAND5, DAPK1, DARS2, DBI, DBNDD2, DCXR, DDIT4L, DDTL, DECR1, DENND2D, DEPTOR,
DESI2, DGAT2, DGLUCY, DHCR24, DHCR7, DHDDS, DHRS11, DHRS9, DHTKD1, DISP1, DLAT, DLST, DMGDH, DMKN, DMRTA2, DNAAF11, DNAH10, DNAJA3, DNAJA4, DNAJC11, DOC2B, DOCK11, DPY19L2, DSG4, DTX1,
DTX4, EBF2, ECH1, ECHDC3, ECHS1, ECI1, EFCC1, EGFLAM, EHBP1, EHHADH, EIF2B3, EIF3C, EIF4E3, EIF4EBP1, EIF4EBP2, EIF5AL1, ELAC2, ELOVL5, ELOVL6, EMCN, EMG1, ENDOD1, ENPP2, EPAS1, EPB41,
EPDR1, EPHX1, ERAP1, ERG28, ERV3-1, ESR2, ESRRA, ETFA, ETFB, ETFDH, EXOC1L, EZR, FABP3, FABP4, FABP5, FADS2, FAH, FAM219B, FAM234B, FAM241A, FAM89A, FAR2, FASN, FASTKD4, FBLL1,
FCGRT, FCRLB, FDFT1, FDPS, FERMT2, FFAR2, FFAR3, FGL1, FHIT, FITM2, FKBP5, FLRT3, FLVCR2, FMO1, FMO3, FMO4, FOXN4, FOXRED1, FREM1, FXN, FZD4, FZD5, G0S2, GAB3, GADD45B,
GAREM1, GART, GAS2L3, GATB, GBA2, GBE1, GCDH, GCN1, GCSH, GDE1, GEMIN5, GFOD1, GFPT1, GGCT, GHITM, GLIPR2, GLYAT, GMFG, GNAT3, GNPAT, GOLGA7B, GOLT1A, GPAM, GPATCH4, GPC4,
GPD1, GPD1L, GPRIN3, GPT2, GPX3, GRB10, GRHL1, GRID1, GRPEL1, GSTK1, GTPBP6, GUCD1, GUCY1A2, GYG2, H1-2, H2AC6, H2AJ, H2BC21, H4C15, HACD2, HADH, HADHA, HADHB, HAX1, HCAR1,
HCAR2, HCLS1, HDDC3, HEBP2, HIF3A, HINT2, HLA-DMA, HMBS, HMGCR, HMGCS1, HMGCS2, HOOK2, HPGD, HSBP1L1, HSD11B2, HSD17B10, HSD17B12, HSD17B4, HSDL2, HSPA9, HSPB6, HSPD1, HSPG2, IDH1, IDH3A,
IDI1, IFNGR1, IFRD2, IGSF10, IL17RE, IMMT, IMPDH1, INHBB, INKA2, INPP5B, INSIG1, INSYN1, IQSEC3, IRF8, ISOC1, ITGA6, ITGA7, ITGB7, JRK, KANK1, KBTBD11, KCNB1, KCNIP2, KCNJ2, KIF16B,
KIF21A, KLB, KLF11, KLF15, KLF6, KLF8, KLHDC8B, KLHL21, KLHL29, KRT14, LAIR1, LAMA4, LAMC1, LARS2, LBHD2, LBR, LCP2, LDHD, LDLR, LETM1, LETMD1, LFNG, LGALSL, LIAS, LIMA1,
LIMCH1, LIN7A, LIPE, LNPEP, LOC102724560, LONP1, LPAR2, LPCAT3, LPIN1, LPL, LRBA, LRRC8B, LSR, LTBR, LVRN, LYRM1, LYRM7, MAFB, MANEA, MAOA, MAOB, MAP3K1, MAPK10, MAPK11, MAPKAPK3,
MAPRE3, MARCHF6, MARK1, MARS1, MARS2, MASP1, MAT2A, MCCC1, MCCC2, MCM4, MCRIP2, MDH1, MDH2, MECR, MESP1, MEST, MFN2, MGLL, MGST1, MGST3, MID1IP1, MIGA2, MKNK2, MLXIPL, MLYCD,
MMP15, MMUT, MOB3C, MOCOS, MOGAT1, MOGAT2, MPC1, MPC2, MPG, MPZ, MRAP, MRAS, MRO, MRPL15, MRPL16, MRPL24, MRPL34, MRPL35, MRPL4, MRPL41, MRPL58, MRPS11, MRPS15, MRPS16, MRPS25,
MRPS34, MRPS5, MRPS7, MSMO1, MSRB2, MTARC1, MTARC2, MTCH2, MTG1, MTMR10, MTMR12, MTUS1, MVD, MVK, MYC, MYEF2, MYL9, MYO1E, MYO5B, MYO7B, NADK, NCALD, NDRG2, NDUFA10, NDUFA12,
NDUFA9, NDUFAB1, NDUFAF4, NDUFB9, NDUFC2, NDUFS1, NDUFS2, NDUFV1, NEK9, NFAM1, NFIA, NFIB, NFS1, NFU1, NID1, NID2, NLGN4X, NME1, NMUR1, NNT, NOCT, NOL6, NOP14, NOP16, NOVA1,
NPR1, NQO2, NR1H3, NRG2, NRK, NSDHL, NSMAF, NTRK3, NUBPL, NUDT14, NUDT16, NUPR1, OCRL, OGDH, OGDHL, OGT, OPLAH, ORM1, OVGP1, OXA1L, P2RY1, P2RY12, P2RY8, PALD1, PALMD,
PANK3, PARP3, PARVA, PARVB, PBX4, PCBD1, PCCB, PCDH9, PCDHB16, PCDHGA5, PCK1, PCK2, PCOLCE2, PCTP, PCYOX1, PCYT2, PDCD4, PDE1B, PDE3B, PDE8B, PDF, PDHA1, PDHB, PDK4, PDSS1,
PECR, PEMT, PEPD, PER3, PEX11A, PEX19, PGP, PHB1, PHGDH, PHKA1, PHOSPHO2, PIK3C2B, PIK3R1, PIKFYVE, PLAAT3, PLAAT5, PLCE1, PLCXD1, PLCXD3, PLEKHA7, PLEKHF1, PLEKHG6, PLEKHH1, PLEKHJ1, PLIN1,
PLIN4, PLIN5, PLS1, PLXDC1, PLXNA4, PLXND1, PMEL, PMPCA, PMVK, PNPLA2, PNPLA3, PODXL2, POLD2, POLDIP2, POLR1A, POLR2L, PPARA, PPARG, PPARGC1A, PPIF, PPIP5K1, PPM1L, PPP1CC, PPP1R12B, PPP1R15B,
PPP1R1A, PPP2R5A, PPTC7, PRDX2, PRELID3B, PRKAG2, PRKAR2B, PRRT4, PRXL2A, PSAT1, PSMA7, PSPH, PTGDS, PXDN, PYGM, QDPR, RALGPS1, RAMP2, RASL11A, RAVER2, RBM28, RBM3, RBP4, RBPMS, RBPMS2,
RCL1, RDH13, RDH5, REEP6, RERGL, RET, RETREG1, RETSAT, REV3L, RHOB, RHOBTB3, RIMS4, RINL, RIOX2, RMND5B, RNF125, RNF157, RNLS, RPGRIP1, RPH3AL, RPIA, RPS6KL1, RRAS2, RREB1, RSPO3,
RSU1, RTN3, RTN4, S100P, SACK1H, SAMM50, SARS1, SCAMP5, SCAP, SCARB1, SCD, SCFD2, SCGB1D1, SCGN, SCN4A, SCN9A, SCO1, SCRN2, SDHA, SDHB, SEL1L3, SELENOP, SEMA3G, SEMA5B, SERGEF,
SERPINB1, SERPINF1, SESN3, SFXN4, SGK3, SH3D19, SH3PXD2A, SHD, SIGMAR1, SKAP2, SLC16A7, SLC19A2, SLC19A3, SLC1A5, SLC22A12, SLC25A1, SLC25A18, SLC25A19, SLC25A20, SLC25A21, SLC25A33, SLC25A35, SLC25A4, SLC25A5, SLC25A51,
SLC27A3, SLC29A2, SLC2A4, SLC31A1, SLC35A4, SLC35G2, SLC38A3, SLC38A4, SLC40A1, SLC67A2, SLC6A12, SLC7A2, SLC7A5, SLC7A6, SLCO1C1, SMAP2, SMIM12, SMIM3, SNRK, SOAT1, SOAT2, SORD, SORT1, SPATA22, SPOCD1,
SPON1, SPRYD4, SPX, SQLE, SREBF1, SREBF2, SRPX, STARD7, STAT5A, STAT5B, STBD1, STC2, STIM1, STK17B, STOM, STOML1, STS, SUCLG1, SULT1A1, SULT1E1, SVEP1, SYCP2, SYN2, SYNE3, SYNGR2,
SYNM, SYPL2, SYT2, TACC3, TBC1D16, TBX15, TDRKH, TFRC, TGFBR3, THRB, THRSP, TIMM21, TIMM44, TIMP4, TJP2, TLCD4, TLE1, TLL2, TM7SF2, TMC6, TMCO6, TMED5, TMEM100, TMEM131L, TMEM135,
TMEM140, TMEM170B, TMEM37, TMEM38A, TMEM53, TMPRSS5, TMT1A, TMT1B, TNFRSF1A, TNFRSF21, TNMD, TNS2, TOB1, TOM1L1, TOMM22, TOMM40, TOMM40L, TP53I13, TP53INP2, TPD52L1, TPX2, TRABD2A, TRAP1, TRARG1, TRHDE,
TRIM35, TRIM52, TSC22D2, TSPAN13, TSPAN14, TSPAN15, TSPAN3, TSTD1, TTF2, TTLL6, TTLL7, TUBA1B, TUBA1C, TUBB4B, TUFM, TXLNG, TXNRD2, TYRO3, UCP2, UMPS, UNC13B, UNG, UQCR10, UQCRC2, UQCRFS1,
URB1, UTRN, VDAC2, VDAC3, VKORC1L1, VLDLR, VWA8, VWDE, WDR77, WFIKKN2, WFS1, WSB2, XPNPEP2, YARS1, YARS2, YWHAG, ZBED3, ZBTB16, ZDHHC2, ZDHHC9, ZEB2, ZFP3, ZNF106, ZNF117, ZNF354A,
ZNF385B, ZNF419, ZNF436, ZNF664, ZNF831

Decreased expression (752):
DACT1, HAPLN3, SYTL5, SNAI2, MDGA1, EBF4, PGF, SPRED3, MLLT11, CYTL1, DSPP, APCDD1L, PYGO1, SMOC1, HTRA1, PTGIR, SNAI1, COL1A1, SLC39A14, VGLL3, RPS6KA3, AFAP1, TNFSF10, ATXN1, FN1,
SLC25A37, KRT18, FAM110B, AZIN2, HVCN1, GREM1, EVC, KRT7, FRMD4A, ENAH, MGAT5B, CDH6, MMP2, TCEAL9, STEAP3, APLP1, SULF2, TLE4, LPCAT2, PAMR1, DOCK1, TRPV2, NECTIN3, FCHSD1, MGP,
CLIP2, FDCSP, ZMYND8, GFPT2, SDC1, HS2ST1, GABARAPL1, CEP170, SACS, ZNF292, PTK7, UPP1, SEC14L2, PTK2, CCN4, FMNL2, RGS17, TAMALIN, KCNH1, PIEZO2, DYNLT4, FIBIN, CRHBP, ST6GAL2, BCR,
PXMP2, BEX2, BCL2L11, TRIM62, C12orf75, PLAT, DOCK10, ANKRD44, NFKBIA, CHSY1, TRABD2B, LMTK3, CTSS, CX3CL1, SNX7, KMT2A, FSTL1, TSLP, PROCR, MYRF, PDLIM4, TEAD4, TIMP3, CHEK1, CCL11,
CALHM2, WTAP, SEMA7A, B3GNT8, APAF1, THBS3, RAB3B, CTTNBP2NL, RASL12, CDH13, RAB39B, BMPR2, REEP2, STC1, CXCL5, NLRP1, PAFAH1B3, TEAD3, COL22A1, CCDC68, SECTM1, ATP2A3, PURB, CDCP1, PRKAR1A,
PHLDB2, HIP1, TGFB1, DIAPH1, LACC1, NDFIP2, IFT80, SRC, PAX3, ARMCX2, VEGFC, CYFIP2, LRP10, GNG11, RGS5, ARSI, MRC2, SIX4, TNFRSF19, TNFRSF18, TMEM158, NFKBIZ, DHX40, WEE1, S100A13,
SGPP2, SLC25A29, GPR68, IL24, NFKB2, CHRNA9, UAP1, RNF145, CREB5, CARD10, KLHL5, TMEM87B, ASPHD2, HSP90B1, CCL2, NFATC1, CRLF1, QSOX1, TMEM200A, PKIG, VANGL2, PLAU, PTPRE, SAMTOR, BGN,
P3H3, PDE1C, METTL9, IL13RA1, BASP1, LRCH1, ASAP2, TPST1, STK38L, ZDBF2, CTTNBP2, BRWD3, TSPAN5, LY6H, THYN1, LSAMP, CSF2, NTN4, MSANTD3-TMEFF1, DNAJB9, PKNOX2, RUNX1, CYTIP, NHERF1, WWC2,
LCA5, BRINP2, BHLHE41, HSD11B1, SOX11, LOXL4, GABBR1, SOD2, ADGRG1, RAP1GAP2, CBX1, EREG, HEY1, MSX2, SIPA1L2, VAT1L, ETHE1, ATP2B1, S1PR2, TPBG, CACNA1C, TMEM102, ICAM1, FMNL1, XIRP1,
SUFU, PHLDA1, NDP, FGFR1, RRBP1, ARNT2, KRT3, DNAAF3, SGIP1, CYBA, KCNMA1, SHC4, CDK19, MAF, RAC2, FMNL3, TTC3, EGR2, ISG20, UBXN7, NAB1, DLG1, PLAUR, BDKRB1, STX1B,
PROC, CPT1C, RAI14, PTGER4, ZNF365, ARHGAP22, CSRNP1, DIRAS3, TENM1, PAPSS1, SNAPC1, JAM2, PTGFR, SNX9, BDKRB2, TSPAN6, PDGFRA, RAB22A, FLII, LTBP1, CLSTN3, TMEM98, PALLD, FGF7, SSBP2,
JUP, C14orf132, ANO1, RAB27B, AHRR, PRR16, VDR, TRAF1, LXN, TMEM217, PLD3, ADAMTS10, ALCAM, CYBRD1, DRAM1, NLGN2, HSD17B11, SPTLC2, SCN2A, FXYD5, BNC1, ALOX5AP, LRRFIP1, KANK2, AMPD3,
AEBP1, IER3, MGARP, NBPF8, DHRS7, SKI, MAN2A1, GPR176, RYBP, MEIS1, RHBDD2, CYS1, EFNB3, RELB, MMP14, HCN2, FAIM2, CTSK, TIMP2, FZD2, LYVE1, TCEAL7, PGAP1, IER5, PRSS23,
IFNGR2, GDF6, CYP27C1, EXT1, ANXA4, DSE, EBI3, RFX8, TNFSF15, SLC2A3, GPR161, PTPRU, HACD3, ANKH, CADM1, FGF14, JADE2, KIF3C, CXCL3, NFKB1, AQP5, F2R, CCDC102A, SLC39A11, ZNF532,
TMEM92, S1PR1, THBS1, CFAP90, BMAL2, PDLIM2, WBP1L, F2RL1, CDC25B, STARD10, STX1A, LEF1, SOCS1, ADGRA3, AK5, BMERB1, ESM1, ARHGAP31, LPAR1, ZNF521, PAQR8, PTHLH, GNL1, CYTH4, SLC9D1,
B3GNT5, CLIP3, ID2, HEPH, SLAMF8, PRKCI, CRMP1, PTGES, CRACD, TRIB2, CCL1, FBN2, SH3PXD2B, LRRC49, NTN1, CH25H, TCF12, MN1, MBOAT7, PANX1, NNMT, ZNF48, ITGB8, RUNX2, PSD3,
RNASE12, NRM, PTGS2, CLCF1, TSPAN9, AHR, MAP4K5, SPATS2, CD59, DYNC2H1, ARRDC3, MMP9, SERPINE2, ARFGAP3, SEC24D, SULT1C4, ACVR1, WNT5A, NCS1, DNAJC22, ENC1, SPSB1, DYRK3, PTX3, SLC11A2,
MMP28, AKT3, LIMK1, CBFB, DCHS1, PLCG1, ZSCAN26, CLSTN1, MYO9B, DNM1, FKBP10, DNAJC18, IGFBP7, COL7A1, ZBTB1, IGF1R, HOMER3, BTBD19, POSTN, EDNRB, ARHGEF3, LRP12, ANKRD10, KCNH8, SOS1,
PRKG1, MAP3K2, SPINT1, CERS6, SGCE, NIPSNAP3B, STON1, MEDAG, LONRF2, MICAL2, MILR1, DST, PHEX, PTPRJ, LTBP3, NIBAN2, SLC16A4, ECM1, CXCL6, LINC02762, PRAF2, CD24, ADGRL4, AKAP11, CXXC5,
SLC16A5, AFF3, EVA1B, NR2F2, TNNC1, AKAP12, PCDH1, IFNE, FCHO2, SYT12, TANC2, ACP5, TNFAIP3, GRIN2A, MEX3A, DKK3, NRP2, CEMIP, GRK5, RGS10, DACT3, SCN3A, IGDCC4, WLS, RUSC1,
IDS, TMEM132A, CDH24, HECW2, PID1, PSORS1C1, IRF2BP2, CNIH2, MBOAT2, GMNN, FRMD6, SERTM2, PTGS1, RAB23, JCAD, BACH2, IL1A, ABHD17C, PDPN, RASL10A, FER1L6, SEMA3F, SLC22A4, OLFML2A, RAB30,
FLRT2, SORBS2, MFAP2, CD44, STRA6, TMSB4X, INSYN2B, C11orf96, RAB31, PURG, TSHZ3, SRGN, F2RL2, PCDHGC3, LRRC17, SVIL, FIBCD1, GRIA3, SKIL, TIMP1, SIPA1L1, FAM167A, DNER, DRAXIN, EPHA2,
CORIN, ITGA11, HMGA2, DGKI, STXBP5, TMEM119, SLC9A7, TP53BP1, CNN2, LIF, COL16A1, COL8A1, FGF5, HDGFL3, RAB27A, IQGAP2, SYNJ2, STARD13, DSEL, ZNF608, TRIO, STIM2, ARAP3, ADORA1, REL,
STT3A, TMEM25, PCSK1, NTAN1, CCL26, CAMK1G, QPCT, ASTN1, PPP4R1, SPINT2, CDH11, ECEL1, ELAPOR1, MMP13, SPHK1, MSX1, ELFN2, JOSD1, SFRP1, KNDC1, CXCL2, SOCS5, CTSB, PTPRK, IL34,
FSD1, UCN2, TNFAIP6, CSF3, DRP2, KIF3A, FNDC3A, ITPR3, FILIP1L, KIF5A, SLC6A15, SV2A, ITPRID2, NDRG4, MMP3, EDNRA, ZDHHC14, MSI2, CXCL1, ZP4, IL4R, RASSF8, CSGALNACT1, HMCN1, CACNG8,
RHBDF1, TRIM46, MLPH, EVA1A, TGIF1, MEOX1, GUCY1A1, ETS2, DENND2B, ZFHX3, TMEM65, IL11, PLEC, ARID5B, ABL1, PCGF2, ADGRA2, RNASEH2A, SACK1G, POU2F2, VGLL4, GPRASP1, PJA2, BRSK1, UBE2Z,
ETV4, PAPPA, MAP3K12, PCNX2, FBN1, C3AR1, DBNDD1, IKBIP, NR4A2, DGKH, TMOD3, BDNF, PLPP5, GPR39, BCL3, ARL4C, TLR2, LPCAT4, EPYC, UBL3, NFKBIE, ITGA4, PMEPA1, CRISPLD2, HLA-E,
RIMS2, SLC45A3, SMAD1, AGPAT4, ZC3H12A, CHMP1B, MXRA8, SARM1, MAP3K20, PIANP, SYT14, ADAM19, FOXS1, KLHL42, TNFSF11, BMP2, TGFBI, AREG, UBD, CCNG2, SULF1, HEG1, LAYN, HBP1, MTMR11,
INHBA, PPP1R18, NOTCH1, TMEM132B, IER5L, TPM1, CSDC2, HRNR, CAMKK1, SHISA2, PRR5L, GPR173, PRRT2, PDE5A, MICAL1, PGM2L1, SNED1, KCTD17, WWC3, ST3GAL2, SORCS2, FOXL1, ITPRIP, ITGA8, COL19A1,
S100PBP, EPHB2, ICOSLG, PDLIM3, C1QTNF6, RHBDF2, EMILIN1, BTN2A2, RARG, GLMN, TIA1, PLA2R1, NUMB, STMN3, INTS6L, WDFY2, FZD8, MPP3, CAPZB, AMOT, GJA1, MDK, LITAF, CFB, HMCN2,
AGRN, ASPHD1

Study: GSE223241
Link: https://rummageo.com/term-search?q=GSE223241
